Hydroxyurea-400 mg/kg in Saline-Rat-Liver-0.25d
Rattus norvegicus, Enrichr library DrugMatrix

Set type: genes differentially expressed in rat or human cells and tissues after a compound
Resource: https://ntp.niehs.nih.gov/drugmatrix/

Up-regulated or higher (366):
A2m Aanat Abtb2 Ace Acta2 Adam10 Adh1c Adora1 Adra1b Adra1d Adra2b Agt Ak2 Akap4 Akr1a1 Akr1d1 Akr7a3 Alb Aldh6a1 Amigo3 Anapc2 Ang Ap2b1 Ap2m1 Apoa1
Apoa5 Apoe ARD1 Arf5 Arg1 Arhgap8 Arhgef7 Arl1 As3mt Asgr1 Asic3 Atad2 Tat Atp5f1c Atp7b B3gnt7 Bach1 Banf1 Bsg C3 C4bpa C4bpb C8b Canx Capn15
Capn9 Cavin3 Cbs Ccdc47 Ccng1 Ccr5 Cd3d Cdc45 Cdo1 Cdv3l1 Ces1c Cfi Chrna1 Clu Col5a3 Copb2 Cops2 Cox7b Cp Cpb2 Cpn1 Cpq Cpt1a Creld2 Crmp1
Cyb5a Cyp1a2 Cyp2c11 Cyp2c6 Cyp4f6 Cyp51 Dao Dapk1 Ddx1 Dnajc3 Uox Dohh Dus1l Dusp2 Dynll1 Eci3 Eef1b2 Eif4a1 Eif4g2 Eif5 Emc6 Ephx1 Erp29 Etfb F10
Faap24 Fabp1 Fabp7 Fahd2a Fam111a Fam162a Fbl Fbp1 Fbxw5 Fetub Fgb Fkbp11 Fkbp1a Foxa3 Fth1 Gabarap Gabrr3 Galnt5 Gatad2b Gc Gch1 Gclc Gdf15 Gfra3 Ghdc
Gk Glod5 Gmppa Gne Grem1 Grhpr Grm7 Gstm1 Gsta3 Hadh Hal Hand1 Hbs1l Herpud1 Hfe Hmga2 Hmgcr Hp Hpn Hsd17b10 Hspa5 Hspa8 Hspb3 Ibsp Icam1 Id3
Il6r Immt Inhbe Isca2 Isg20l1 Isyna1 Itih3 Itih4 Katnbl1 Kcna2 Kdelr2 Khk Klkb1 Kmt2b Lage3 Lamp1 Lcat Ldha Leng9 Lipc Mag Manf Map2k5 Mapk14 Mat1a
Mbd3 Mcpt1 Med4 Mfsd2a Mgat1 Mgat2 Mgat3 Mgst1 Micu2 Mif Mrps35 Mrps5 Mtor Myd88 Myo9a Ncoa3 Ndufb7 Ndufs2 Ndufv2 Nqo1 Nr1h3 Nradd Nudt4 Odc1 Olr1
Orm1 Os9 Otc P2rx2 P4hb Pabir1 Pah Papss1 Pck1 Pcyt1a Pdia3 Pdia4 Pecr Peli1 Perp Pfdn2 Pfkfb1 Pgap6 Pgrmc1 Phlda3 Pianp Pkd2 Pkig Pklr Plau
Pld2 Plg Pnck Pola2 Polr2i Pom121 Pon1 Popdc2 Ppm1f Ppp1cc Prdx1 Proc Prpsap2 Psmb10 Psmb3 Psmc4 Psmd6 Ptgis Pth2r Ptpn7 Pts Puf60 Pxmp2 Rab5if Rack1
Rai14 Raly Ran Rarres2 Rbm25l1 Rbm8a Rida Rnd2 Rpl10 Rpl10a Rpl18 Rpl29 Rpl32 Rpl39 Rpl6 Rps15 Rps17 Rps3a Rps5 Rps8 Rpsa Rrbp1 Rrp7a S100b Sap18
Sars1 Scarb1 Scn4a Sdc2 Sdf2l1 Sec22b Serp1 Serpina11 Serpina3c Serpina3m Serpina3n Serpind1 Serping1 Serpini2 Sert1 Shmt2 Sigmar1 Slc17a5 Slc25a10 Slc25a3 Slc27a2 Slc2a2 Slc38a3 Slc6a18 Slc7a12
Slc7a7 Slc7a9 Slpi Slurp1 Smad5 Smim14 Sod1 Spcs3 Spon2 Srd5a1 Srm Ssr2 Ssr3 Stard10 Sult1b1 Sult2a1 Sumo3 Swi5 Syt11 Tacr1 Taldo1 Tln2 Tm4sf4 Tmed2 Tmed9
Tmem150a Tmem176a Tmem205 Tmem248 Tmem97 Tmub1 Tnf Tnfrsf11b Tnfsf12 Tollip Tpsb2 Tpt1 Tram1 Trir Trnt1 Tsku Tst Ttn Tuba1b Ubqln1 Ubqln4 Ugdh Ugt2b15 Unc5a Ung
Uqcrc2 Uqcrh Urah Uso1 Usp2 Vps33b Vps51 Vtn Wfdc2 Xirp1 Ywhag Ywhah Zfp469 Zfp787 Zp3

Down-regulated or lower (234):
Aadac, Abcb11, Acaa2, Acadm, Acsl4, Adi1, Adtrp, Auh, Ahcy, Akr1c14, Alcam, Aldh3a2, Amacr, Ammecr1l, Ankrd46, Apoa2, Apoc1, Atp5mc3, Atp5pb, Atp5po, Babam2, Bcap31, Bckdhb, Bkgd, Bola1,
Bri3, C2, Ca3, Ca5a, Calm2, Camk1, Carhsp1, Cbr4, Ccl6, Cd14, Cd74, Cdc50a, Cdh1, Cela1, Cept1, Churc1, Cisd1, Clpx, Cmbl, Cmc1, Cmpk1, Cops4, Cox14, Crem, Cth,
Ctsf, Cul3, Cxcl12, Cxxc5, Cyp2a2, Cyp2c22, Cyp2e1, Cyp3a18, Cyp3a23-3a1, Cyp7a1, Dab2ip, Ddc, Decr1, Depp1, Dhtkd1, Diaph1, Dmac1, Dnase1l3, Dnpep, Dpyd, Dram2, Echdc2, Echs1, Egfr, Ehhadh,
Ei24, Emc2, Enpp2, Erlin1, Ethe1, Fbxo9, Fcf1, Fcgrt, Fcna, Fmo1, Fmo5, Ftcd, G0s2, G6pc1, Galnt11, Gamt, Gbe1, Gckr, Glul, Gnmt, Grpel1, Gsta2, Gstt3, Gucy1b2, H1f0,
Haao, Hacl1, Hao2, Hnrnpm, Hprt1, Hrg, Hsd17b2, Hsd17b6, HSD3B, Hsd3b7, Hspe1, Inmt, Insig2, Pnp, Kynu, Lhpp, Lias, LOC120101643, Ltap1, Maob, Marchf6, Mbl1, Mcee, Mdh2, Mgmt,
Mpc1, Mrpl15, Mrpl16, Mrpl28, Mrpl43, Mrpl9, Mrps23, Mrps33, Mrps7, Mst1, Mtarc2, Mterf4, Naxd, Ndufa5, Ndufb11, Ndufb8, Ndufs7, Nfe2l2, Nit2, Nme3, Nnt, Npc2, Nptxr, Nr1h4, Nrbp2,
Nrep, Ostf1, Papolb, Papss2, Pbld1, Pcca, Pccb, Pdcd6ip, Pemt, Pfdn1, Pfdn5, Phb2, Pigr, Plpp3, Pmpca, Pmvk, Polr2g, Ppie, Ppp1cb, Ppp1r3c, Psma4, Psma5, Psma6, Psmb7, Psme1,
Rab11a, Rab29, Rab38, Rbis, Rbp1, Rcbtb2, Retsat, RGD1564906, RGD1565157, Rnase4, Rnf128, Rnls, Rpl12, Rpl23, Rps10, Rps19, Rps20, Rsl1d1, RT1-Da, Sar1b, Sc5d, Sdhb, Sdhd, Selenof, Selenow,
Serpina10, Slc22a18, Slco2b1, Smim7, Sparc, Sparcl1, Spp2, St3gal6, Stac3, Stradb, Stt3b, Sub1, SULT1C1, Sult1e1, Tbca, Tbce, Thnsl2, Timm10, Tmed7, Tmem14c, Tmem218, Tmem256, Trappc13, Tsen34, Txn1,
Txnip, Tyrobp, Ube2b, Ubl3, Upb1, Urod, Use1, Xylb, Yipf1
